Set: CRCGN013_HEPG2_24H:K23
Species: Homo sapiens
Database: Harmonizome dataset Carcinogenome Chemical Perturbation Carcinogenicity Signatures
Description: phenobarbital, sodium 2.5 um perturbation at 24 h in HEPG2 (Carcinogenome)
Set type: small molecule perturbation
Association: gene-small molecule perturbation associations by differential expression of gene following small molecule perturbation
Measurement: gene expression by L1000 assay

Increased expression (22):
- LCN2 (lipocalin 2)
- RRS1 (regulator of ribosome synthesis 1)
- HERC6 (HECT and RLD domain containing E3 ubiquitin protein ligase family member 6)
- MYLK (myosin light chain kinase)
- NUDT9 (nudix hydrolase 9)
- SSBP2 (single stranded DNA binding protein 2)
- DYRK3 (dual specificity tyrosine phosphorylation regulated kinase 3)
- CYCS (cytochrome c, somatic)
- CHN1 (chimerin 1)
- MAPKAPK5 (MAPK activated protein kinase 5)
- DNMT3A (DNA methyltransferase 3 alpha)
- NPDC1 (neural proliferation, differentiation and control 1)
- PIH1D1 (PIH1 domain containing 1)
- BIRC2 (baculoviral IAP repeat containing 2)
- KIFBP (kinesin family binding protein)
- GATA2 (GATA binding protein 2)
- ICAM1 (intercellular adhesion molecule 1)
- IFIT1 (interferon induced protein with tetratricopeptide repeats 1)
- IFI44L (interferon induced protein 44 like)
- TLR4 (toll like receptor 4)
- OAS2 (2'-5'-oligoadenylate synthetase 2)
- LHFPL2 (LHFPL tetraspan subfamily member 2)

Decreased expression (24):
CASP7 DERA ITFG1 DNM1L CDKN1B HSD17B11 GTPBP8 PKIG IARS2 CDC20 TM9SF3 FBXL12 HEATR1 HERPUD1 RALA HMGCS1 GNAS MAP4K4 CDC25B SUPV3L1 HMG20B OXA1L RRP12 NCOA4
